# BB-11-JI42_0.1uM

Organism: Homo sapiens
Source: Harmonizome dataset NIBR DRUG-seq U2OS MoA Box Gene Expression Profiles
Set type: drug perturbation
Association: gene-drug perturbation associations by differential expression of gene following drug perturbation
Measurement: gene expression by RNA-seq

Dose=0.1uM, 8-(1H-indol-4-yl)-6-[(3R)-3-methylmorpholin-4-yl]-2-[(3S)-3-methylmorpholin-4-yl]-9H-purine, FRAP1) Inhibitors;Mammalian Target of Rapamycin (mTOR targeting MTOR (Novartis, 60148924)

Increased expression (9):
TSPO, RPS13, MT2A, MT1E, RPL31, RPS29, RPA3, RPLP1, NAXE

Decreased expression (5):
DDIT4, CHAC1, PSMD8, RTCB, SUMO2

Link: https://pubchem.ncbi.nlm.nih.gov/compound/60148924
